# PLEKHM2

Organism: Homo sapiens
Source: Harmonizome dataset LINCS L1000 CMAP CRISPR Knockout Consensus Signatures
Set type: gene perturbation
Association: gene-gene associations by differential expression of gene A following perturbation of gene B
Measurement: gene expression by L1000 assay

pleckstrin homology domain containing, family M (with RUN domain) member 2.  (NCBI Entrez Gene Database, 23207)

Increased expression (250):
VCAM1, NVL, DIPK1A, STK10, TRIB2, TSC22D3, RGS10, KIF2C, SCGB2A1, SCGB1D2, YPEL5, RFC2, SCGB2A2, S100A8, LTB, CDK14, ITM2C, LTF, ZBTB18, GRB7, DNAJC12, GTPBP8, H1-10, BANK1, PTGES,
SLC25A13, BPHL, IL7R, FCN1, ESR1, SERPINE2, DLGAP5, TBC1D9, AMDHD2, CSTA, IKZF1, UGCG, NUSAP1, SNHG32, CNPY3, GREM1, WNT5A, F12, C7, FBXO28, PPBP, PF4, MLF1, CHST15, PSPH,
TPM2, DEGS1, TSPAN12, TCL1A, ADD3, ALAS2, GALNT3, EMP3, XIC, RLIG1, SIGIRR, TXNDC9, CALD1, ACSM3, TMEM38B, CXCL12, BIRC3, GALNT6, LCN2, STEAP1, GYPC, G0S2, AHSP, SLC4A1, RASGRP2,
MAL, KLF2, ATP6V1B1, PAN2, FXYD2, PALLD, RASGRP1, OSBPL8, TTK, SPATS2, NSL1, SH3YL1, PLAAT4, RGS4, ALDH8A1, EIF4B, LOX, ADAT1, SDC1, EHHADH, RBM38, SNAI2, CTNNAL1, POLE2, TOR1A,
CCL5, NOSIP, E2F2, CDH16, ALDH4A1, PRKACB, RXYLT1, GUK1, RAP2C, THBS1, RBM34, ZNF423, TNNT1, SLC38A4, GPX1, PRKD1, SPR, ACP3, DNTT, HBB, RPP40, ALDH1L1, CSGALNACT1, LEPR, PLG,
TOM1L1, UPB1, NQO2, EMX2, GRB14, RB1, LIPT1, KCTD3, AOX1, POLE3, PGGHG, IL15, RSL1D1, NCAPG, SET, FXR1, S100A9, SIRT5, SLC25A46, GZMK, MTA1, PAK1IP1, CDC14B, HSD11B1, SLC12A1,
ITGA4, HCK, GRAMD1C, USP3, MARCKS, PBK, SLC44A4, EPYC, JCHAIN, FOS, EAF2, COX7A2L, NIP7, KRR1, BIRC5, CLEC11A, TAF10, APOBEC3B, NSDHL, NOX4, MNAT1, DPYS, SCN3A, SHCBP1, CCDC198,
SLC5A6, C1QTNF3, ZNF544, ASNSD1, LST1, BLNK, PPP1R2, PRKCQ, WASF1, PDLIM3, ZFAND1, NUP37, ANXA6, HOXC10, HOXC6, NKG7, IFRD2, RAD51AP1, EIF3G, MYRF, DEFB1, MRPS28, EYA2, ABHD10, BBLN,
PDZK1, COL18A1, PTPRG, GPN3, FKBP14, CNIH4, CIRBP, PLGRKT, PKIG, AP1M2, ORC4, MRPS10, EPCAM, KLRK1, CORO1C, NUDT4, ECT2, VPREB1, MZB1, POLR2I, CNN2, SRGN, INHBA, LTA4H, RMND1,
KIF23, ACTR6, CALML5, DPEP1, GALNT14, LY86, POGLUT2, RCAN1, NEFH, DBN1, PTPRCAP, SRPRB, PPP6C, GUCY2C, TEAD4, ST3GAL6, ETAA1, PARPBP, CRYM, LINC00623, EPHB4, AMMECR1, COPS7A, CYP1B1, MRPS16

Decreased expression (248):
RPS4Y1, TENT5A, CHP1, PMP22, AKR1C3, A2M, AKR1B10, APOD, ID1, IFI27, SELENOP, HPGD, GPX2, LGALS3BP, AKR1C2, HOPX, TFF3, KCNJ2, IFI6, EGR2, RNASE1, CADM1, AKR1C1, LMO3, DYNLL1,
ISG15, TCTA, MX1, APLP2, IFI44L, PLA2G2A, GNAS, PRSS3, CLEC2B, MAF, FCGBP, CREB3L2, PLXND1, AGR2, RNF128, FN1, C3, OAS1, HSD17B11, HSD17B2, GSN, PHACTR2, MALL, CSRP3, NEAT1,
SOX9, ANPEP, OAS3, OAS2, GCNT3, CEACAM5, GRIA2, SERPING1, PTPRN2, FAR2, CDH17, CEACAM6, MAGEA3, ABHD3, SLC26A3, ADORA2B, ALDH3A2, RAPGEF5, ATP8A1, S100A4, SPINK2, TM4SF1, AHCYL2, KLF5, PFKFB3,
SPINK1, ATP9A, TLCD3A, JAG1, CD163, SPINK5, TPSAB1, PLAGL1, MMP2, IL13RA2, VPS72, PLSCR1, VSIG4, OLFM4, SIK1, UCHL1, EIF1AY, NID1, ANGPT1, STAT3, CXCL10, LGALS4, UBE2L6, PLTP, F13A1,
SNHG14, RSAD2, PLCXD1, MYH11, SEC14L1, FOCAD, TOX, CLIC5, FGA, TGFBI, ATP10B, BLTP2, XAF1, RHOBTB3, CEACAM1, HERC6, PDIA4, PAPSS1, KDM5D, SPATS2L, IFIT1, TAC1, GOLGA8H, FEZ1, DPYSL3,
CLCA1, ACTB, DUOX2, GPNMB, OASL, SASH1, IFI44, UGT2B17, DYNC1LI2, CLCA4, ZG16, IKBKE, REV3L, GPX3, KRT1, FAM171A1, MUC13, NKX2-1, HK2, HMGCS1, AKAP1, ALDH1A1, PTN, GPI, PCDH17,
IFIT3, MXRA5, EGR3, TSPAN8, PLS3, MAOA, RTN1, TIMP1, PIGR, APOB, KANK1, CXCR4, APOLD1, GLUL, NFAT5, PKP1, OLFML2A, PCP4, MBOAT2, CRABP1, COL15A1, CALCA, ARHGAP17, ADARB1, TPBG,
LAMA2, PLCE1, PAM, EMP1, CYFIP1, ARHGAP44, GUCA2A, COLEC12, PRDX1, PTGER4, FXYD3, MTF2, NEDD9, C1QB, ADRA2A, CA4, IGFBP5, FUCA1, DOCK9, CHI3L1, YWHAB, LAMP3, TMEM70, EIF5A, ACSL5,
MAPRE2, MFAP4, ZNF589, PPL, TENT4A, MGP, NIT1, RCAN2, TOB2, GPRC5A, FRZB, SLC6A14, SYBU, C1QA, SLC35G2, CHPT1, C1S, ST18, SLC26A2, HGSNAT, GABRE, PLEKHB1, COL5A2, CIDEC, PCSK5,
KIF1B, FMO2, CALCB, SCD5, CYP2B6, KRT20, DLK1, ADAMDEC1, ELF5, PAK3, SERPINB5, TPD52, DDX60, AQP8, FRY, CFTR, ARHGEF40, MCTP2, PER2, SLCO2B1, KCTD14, SHANK2, SYT11

Link: https://ncbi.nlm.nih.gov/gene/23207
